Nociceptor Raga-Mtorc1 Generator Neuropathic GSE113941 1
Mus musculus, Enrichr library RNAseq Automatic GEO Signatures Mouse

Study: GSE113941
Set type: genes differentially expressed between conditions of a GEO RNA-seq study

Up-regulated or higher (250):
1600029O15Rik 2310022A10Rik 2610042L04Rik 2810039B14Rik 4930431P19Rik 4931440P22Rik 9130230L23Rik 9430015G10Rik Abca8a Abhd4 AK010878 Akap10 Aldh2 Alkbh3 Amdhd2 Angptl2 Ano1 Ap2m1 Apoc4 Apod Arhgap31 Arl5c Art4 Atf7 Atp5f1c
Atp6v0e Atrip BC024139 Brip1 Cbln2 Cbx3-ps6 Cbx3-ps7 Ccdc121 Cckar Ccz1 Cd59b Cdca2 Cdkal1 Cep97 Cfap45 Cfh Cgref1 Chchd3 Chrna1 Chst10 Churc1 Clca3a2 Clec2d Clec2l Cnrip1
Col9a3 Comt Crtap Ctf2 Cxcr2 Cyb5d2 Dcn Dennd1a Dennd2a Depdc5 Dhdh Dnajc11 Dpep2 Lbp Erich1 Exph5 Eya2 Fabp7 Fam20c Fance Fbxl12 Fry G530012D18Rik Gad2 Gask1a
Gcn1 Gcsh Glipr1 Gm10045 Gm10222 Gm10240 Gm10335 GM13225 Gm13370 Gm13928 Gm14308 Gm14648 Gm20768 GM21987 Gm29216 Gm42878 Gm4767 Gm4925 Gm4994 Gm7882 Gnat1 Gps1 H2-T7 Hba-a2 Hbb-bs
Hdac1 Hemgn Hook2 Hpgds Hsd11b1 Hunk Idnk Iigp1 Ilf2 Impa2 Iqgap3 Itga7 Jup Kat8 Klhl41 Krt25 Lef1 Letm1 Limk2 Lingo1 Loxl2 Lrp5 Lypd1 Lypla1 Map3k15
Mdp1 Mettl3 Mmd2 Mmel1 Mmp9 Mpv17l Mrps14 Mrps26 mt-Co2 mt-Co3 mt-Cytb mt-Nd1 mt-Nd2 mt-Nd3 Ndufab1 Noa1 Nr2c1 Nr6a1 Ocrl Id3 P3h3 Pbld2 Pde4c Pid1 Pigv
Pja2 Pnpla2 Poldip2 Pole3 Polg2 Poli Prkd2 Prodh2 Prr11 Psmb11 Ptgds Pus7 Rasgrf2 Rbm5 Rbpj Ripply3 Rmi2 Rnf10 Rnf150 RP24-156K15.3 Rpl21-ps15 Rpl27-ps3 Rpl35rt Rps12-ps3 Rps29
Rsph9 Rtn2 S100a9 Samd15 Scube1 Scyl3 Sec14l2 Sec23ip Selenop Selplg Setd4 Sinhcaf Ska3 Slc19a1 Slc1a3 Slc22a8 Slc25a43 Slc26a7 Slc2a3 Slc43a3 Slc72a1 Smarca5-ps Smoc2 Sms-ps Snapc4
Spink10 Strip2 Sumf2 Sumo1 Synb Syt12 Tagln2 Tango2 Tbc1d24 Tbl3 Tbrg4 Teddm1b Tepsin Tex14 Tex9 Tgif2 Tgm2 Tigd3 Tmem108 Tmem143 Tmem209 Tmem267 Tmem70 Tmem80 Tnfrsf1a
Top1 Topbp1 Trim12a Trim6 Trpc4ap Tyr Ube2h Ugt1a7c Unc5c Uqcc5 Utp11 Utp14a Vim Vps53 Xaf1 Ythdc1 Zan Zcchc14 Zfp202 Zfp607a Zfp689 Zfp933 Zfp940 Zfp943 Znhit3

Down-regulated or lower (250):
Shkbp1, Lrrc8d, Auts2, Golga7b, Sirt7, Arhgdig, 4930562C15Rik, Sytl2, Hcn3, Pdzk1, Ppp6c, Arfgef2, Cux2, Trub2, Gtf3c1, Nol4l, Vwa5a, Slc35a5, Cibar1, Tmem184a, Caps2, Zfp952, Arhgap1, Ssbp3, Efhd2,
Plekhg3, Emc4, Asb13, Hmgb1-ps8, Cbarp, Ube2n, AW822252, Tbc1d10b, Slc60a2c, Yju2b, Kdm2a, Mast1, Pgbd1, Map7, Yaf2, Tlx3, Prrc2b, Cers1, Zfpm1, Pbdc1, Acvr2a, Peli1, Cadm1, Apba1, Pbx2,
Rbm15, Paip1, Alkbh5, Ccdc71l, Rbms1, Bean1, Iqcb1, Prkar2a, Aamp, Abcc5, Rragd, Uba3, Plekha8, Cntd1, Tmem168, Prkacb, Sqstm1, Hnrnpul1, Arpc4, Epm2a, Slc9a6, Mgll, Sdcbp, Mettl23, Nsmce2,
Plp1, Aco2, Tomm6, Fam174a, Gm5315, Flywch1, Ube2q1, Acadsb, Wdr1, Ywhab, Arl8b, Asphd2, Hnrnpll, Pou1f1, Kcnd1, Sec61a1, Srebf2, Dpp10, Gfod1, Dhrsx, Bnip3, Atp1a1, Sos1, RP23-221P20.2, Phactr3,
Gdap1l1, Gnl1, Cct8, BC028528, Add2, Nampt, Strap, Zfp184, Cntnap1, Slc39a2, Nudt21, AC149090.1, Gtf2a1, Gsta3, Rab11fip3, Dgcr6, Six1, Purb, Gnaz, Dhx15, Chd4, Calb1, Nxf1, Gm13423, Ttll12,
Ctsl, Dlx6, Prob1, Capn12, Klhl31, Klhl28, Ipmk, Spry2, Setd7, Gm14434, Pcdha1, Tmem50a, B3gnt4, Lamtor3, Dtx3l, Gm11225, Rit1, Hsp90aa1, Rgs7bp, Dusp23, Atl2, Npffr1, Sugp2, Mrpl12, Pabpn1,
Anp32b, Tomm40l, Tmem134, Zfp384, Setd1a, Hjurp, Pwp1, Thsd7a, Kat6a, Marf1, Cysltr2, Actr2, Tsc22d3, Syndig1l, Acd, Mc1r, Snapc1, Samtor, Phactr1, Arl6ip1, Gm11839, Arap1, Panx1, Ptms, GM10718,
Mapt, RP23-296K6.1, Ptk2, Cmip, 2310011J03Rik, Tns1, Macroh2a1, Trim23, Stk11, Coro2a, Lhfpl4, Rrp8, Syn1, Cuedc2, Plekha6, Ebf3, Pdia6, Deptor, Eif4e3, Rpn2, Camk2d, Cerk, Cplx2, Tanc2, Fmo1,
Degs1, Rtf2, Mpz, Satb1, Dnal1, Mnt, Chn1, Emc1, Myef2, Stk4, Wtap, Sgip1, Tor1aip1, Cyth1, Mark2, Hacd3, Srsf6, Prr15l, Hsf2, Cbx6, Atp6v1h, Atp1b3, Ap3d1, Tm9sf2, Myt1l,
Pfdn5, Rpgrip1, Gm45015, Spock2, Clcn2, Tars1, Apba2, Cetn2, F8a, Setd3, Gm2810, Med28, Ppp3ca, Dpysl5, Tkt, Ube2m, Smarca2, Stox2, Armc8, Arpin, Abhd17b, Ptpn9, Trim12c, Hsp90ab1, 9330159F19Rik
